# BRD-K12787259_CX-5461_HEPG2_24_h_3.33_um

Organism: Homo sapiens
Source: Harmonizome dataset LINCS L1000 CMAP Signatures of Differentially Expressed Genes for Small Molecules
Set type: small molecule perturbation
Association: gene-small molecule associations by differential expression of gene following small molecule perturbation
Measurement: gene expression by L1000 assay

Increased expression (47):
- PON2 (paraoxonase 2)
- MT1G (metallothionein 1G)
- CBR1 (carbonyl reductase 1)
- ICAM1 (intercellular adhesion molecule 1)
- SMAD3 (SMAD family member 3)
- RPS27L (ribosomal protein S27 like)
- PHLDA1 (pleckstrin homology like domain family A member 1)
- CADM1 (cell adhesion molecule 1)
- RRP12 (ribosomal RNA processing 12 homolog)
- CDKN1A (cyclin dependent kinase inhibitor 1A)
- MICALL1 (MICAL like 1)
- MT1X (metallothionein 1X)
- 1060P11.3
- PERP (p53 apoptosis effector related to PMP22)
- DNAJC6 (DnaJ heat shock protein family (Hsp40) member C6)
- MT1HL1 (metallothionein 1H like 1)
- NEDD9 (neural precursor cell expressed, developmentally down-regulated 9)
- BTG2 (BTG anti-proliferation factor 2)
- RBKS (ribokinase)
- BST2 (bone marrow stromal cell antigen 2)
- PALLD (palladin, cytoskeletal associated protein)
- FDXR (ferredoxin reductase)
- AKAP7 (A-kinase anchoring protein 7)
- KRT23 (keratin 23)
- MRPL33 (mitochondrial ribosomal protein L33)
- MT1F (metallothionein 1F)
- IFI27 (interferon alpha inducible protein 27)
- GPM6B (glycoprotein M6B)
- DUSP6 (dual specificity phosphatase 6)
- ARG2 (arginase 2)
- FGFR2 (fibroblast growth factor receptor 2)
- MT1H (metallothionein 1H)
- BASP1 (brain abundant membrane attached signal protein 1)
- ENC1 (ectodermal-neural cortex 1)
- ATP1B1 (ATPase Na+/K+ transporting subunit beta 1)
- GADD45B (growth arrest and DNA damage inducible beta)
- LYPD1 (LY6/PLAUR domain containing 1)
- SESN1 (sestrin 1)
- GSTP1 (glutathione S-transferase pi 1)
- TP53I3 (tumor protein p53 inducible protein 3)
- DDB2 (damage specific DNA binding protein 2)
- SERPINE1 (serpin family E member 1)
- TRIM2 (tripartite motif containing 2)
- FABP4 (fatty acid binding protein 4)
- ID1 (inhibitor of DNA binding 1)
- CST1 (cystatin SN)
- SQSTM1 (sequestosome 1)

Decreased expression (32):
GPNMB NMU GLUL LGR4 RNF130 COL15A1 PDZRN3 SPON1 ALDH1A2 DDX39A IGFBP2 S100A8 HPGD ZBTB18 MGP HLA-DRA STMN1 NUPR1 MUC4 SOX11 IGHM IFRD2 EMP1 CDKN2C CEACAM7
IPO13 ANPEP TSPYL5 ACSL1 IGFBP5 SFRP1 CHERP
